Silenced gene: H3C8
Species: Homo sapiens
Database: CM4AI KOLF21J CRISPRi Gene Perturbation Atlas, Harmonizome

Up-regulated genes (204):
POU2AF3, ROPN1L, SYNGR4, OR2F1, PPP1R3G, SHOX, GALNT11, CMKLR1, NDUFAB1, CELF6, HMGCS2, ADAM32, DIO1, CHIT1, BTNL3, FOSB, LRRC46, GPR55, TMC8, TCP11, HBA2, SMYD5, CTHRC1, PTGES3L, ARR3,
NOG, SCTR, ANKRD30A, CHRNA3, DUSP8, HSD11B1, CD33, TMOD3, FYB1, TMEM39A, C10orf90, VDR, LHX2, PIK3C2G, NANOS2, SSBP1, ZNF691, PRDM12, SGK2, AMPD1, TIGD3, SLC46A2, KIAA0825, NXNL1, CHTOP,
RP1, SEPTIN11, PSG8, AOC3, KHDC3L, TMPRSS6, CX3CR1, TMEM72, CST5, ZNF292, TRPV3, MS4A6E, C22orf31, DGAT2L6, ZW10, CLDN34, C11orf87, DNAI2, CATIP, TNFRSF13C, SARAF, C10orf105, H4C12, SH3BGRL3, DNAJB7,
TMEM161A, AQP7, RNF180, FKRP, TREM2, PABPC1L2B, CIB3, NDP, MCHR2, HSPB9, KLHL3, MSMO1, C11orf91, SERPINB5, SVEP1, PCDHGB2, MAB21L3, CST4, TRIM7, ZNF492, ZNF317, CGN, TEX101, LCN1, QRFP,
RIGI, TRIM15, KCNA7, H2BC3, ZNF500, MZB1, SLC45A2, LILRB3, TPRX1, TNFSF15, RGS21, C7orf57, PCDHGC3, NLRP14, PITX3, FSHR, CD300A, FYB2, OR52A5, CMKLR2, PLIN1, FOXA1, ARSF, TAGLN, MLC1,
GBP6, WNT8A, MAGEB17, FGD2, SPAG6, IL31RA, SPINT3, HEPN1, TEKT5, DCHS2, MFSD6L, PEAR1, INSM1, OXER1, GNA15, MEIKIN, ERP44, ALB, PTCRA, PHF24, ZNF200, ZNF512, HTR2A, OR8J1, TFAP2A,
TTC9B, ANKS4B, MUSK, FOLH1, ABCC11, IRGM, CYP2E1, FOXE1, PRRT1, PARP3, OXT, RNF224, ADRA2A, NEU4, ATRX, ZNF737, TYR, SLC26A1, HBZ, TAS2R5, KLRK1, WNT8B, GMCL1, LYZL6, OTUD6A,
USH1G, SAXO4, TACR2, SLC22A14, NDC80, CAPS, CRTAM, WNK4, CDCP2, SPEF1, PNMA5, TXNL1, EIF3G, NPC1L1, TMPRSS11F, CLEC18B, IL2RG, RTBDN, OOSP4A, MGAM, BCL6, CABS1, NLRC4, TCEAL7, TCF21,
SLC15A5, SP7, KRT78, DDX6
